Organism: Homo sapiens
Source: Enrichr library LINCS L1000 Chem Pert
Set type: genes differentially expressed after treatment with a drug or compound
Resource: https://clue.io/

Up-regulated or higher (85):
ADAMTS8, ADCY2, ADD3, ADH5, AKT1, AMACR, APBA1, ARHGAP35, ASRGL1, ATP2B1, B9D2, BIRC3, CBLL1, CCL25, CD55, CDC25B, CDKN2D, CEP72, COCH, COL8A2, CTF1, CYP2W1, DMWD, DNAH9, DPF2,
EMX1, ETF1, EZH1, FBXO9, FERRY3, GRID2, GRIK1, GRM4, HSD17B11, IL22RA1, JUN, LILRB3, MAIP1, MNAT1, MVB12B, NPEPL1, NRG1, PAX8, PDE4DIP, PKLR, POLR1HASP, PPARG, PPFIBP2, PPIA, PPP1R14B,
PROS1, PRX, PTBP2, PTPN21, PTPN22, RBM15B, REEP4, RENBP, RPA1, RPL18, RREB1, RRP8, SLC30A10, SLC3A2, SNCA, SOX11, SPINK2, SRC, ST8SIA3, STXBP2, TBC1D31, WNT7A, WSB2, ZNF839, ZNF84,
ZNF93, ZNHIT1, ZNRF4, ZP2, ZPBP, ZRSR2, ZSCAN12, ZSCAN16, ZYX, ZZEF1

Down-regulated or lower (35):
- ADGRA2 (adhesion G protein-coupled receptor A2)
- ALDH9A1 (aldehyde dehydrogenase 9 family member A1)
- AMD1 (adenosylmethionine decarboxylase 1)
- AMZ2 (archaelysin family metallopeptidase 2)
- APC2 (APC regulator of Wnt signaling pathway 2)
- ARL1 (ARF like GTPase 1)
- ARMH3 (armadillo like helical domain containing 3)
- ATP2C1 (ATPase secretory pathway Ca2+ transporting 1)
- ATP6V1D (ATPase H+ transporting V1 subunit D)
- BCL6 (BCL6 transcription repressor)
- CADM4 (cell adhesion molecule 4)
- CASP3 (caspase 3)
- CCDC144A (coiled-coil domain containing 144A)
- CHMP6 (charged multivesicular body protein 6)
- CLSTN1 (calsyntenin 1)
- CMA1 (chymase 1)
- CNOT4 (CCR4-NOT transcription complex subunit 4)
- CRYBB1 (crystallin beta B1)
- DDX5 (DEAD-box helicase 5)
- DEGS1 (delta 4-desaturase, sphingolipid 1)
- DFFB (DNA fragmentation factor subunit beta)
- DNAJC1 (DnaJ heat shock protein family (Hsp40) member C1)
- DOCK2 (dedicator of cytokinesis 2)
- DUSP3 (dual specificity phosphatase 3)
- EED (embryonic ectoderm development)
- ETV5 (ETS variant transcription factor 5)
- GPX7 (glutathione peroxidase 7)
- ODR4 (odr-4 GPCR localization factor homolog)
- P4HA2 (prolyl 4-hydroxylase subunit alpha 2)
- PLS1 (plastin 1)
- PSMB10 (proteasome 20S subunit beta 10)
- SRC (SRC proto-oncogene, non-receptor tyrosine kinase)
- STAT5B (signal transducer and activator of transcription 5B)
- TGFBR2 (transforming growth factor beta receptor 2)
- ZNF83 (zinc finger protein 83)

Gene set: CPC010 VCAP 24H-BRD-K41845021-10.0
